Organism: Homo sapiens
Source: Enrichr library LINCS L1000 Chem Pert
Set type: genes differentially expressed after treatment with a drug or compound
Resource: https://clue.io/

Up-regulated or higher (30):
- AASS (aminoadipate-semialdehyde synthase)
- ADH5 (alcohol dehydrogenase 5 (class III), chi polypeptide)
- ATP5F1D (ATP synthase F1 subunit delta)
- BNIP3 (BCL2 interacting protein 3)
- BRD3OS (BRD3 opposite strand)
- CSF3R (colony stimulating factor 3 receptor)
- DCAF11 (DDB1 and CUL4 associated factor 11)
- DNAH6 (dynein axonemal heavy chain 6)
- EDDM3B (epididymal protein 3B)
- EPS8L2 (EPS8 signaling adaptor L2)
- ERAL1 (Era like 12S mitochondrial rRNA chaperone 1)
- FAM135A (family with sequence similarity 135 member A)
- GRN (granulin precursor)
- GUCY1B1 (guanylate cyclase 1 soluble subunit beta 1)
- GUCY1B2 (guanylate cyclase 1 soluble subunit beta 2 (pseudogene))
- HMOX1 (heme oxygenase 1)
- HUNK (hormonally up-regulated Neu-associated kinase)
- ITGB3 (integrin subunit beta 3)
- NR2F6 (nuclear receptor subfamily 2 group F member 6)
- OR10J1 (olfactory receptor family 10 subfamily J member 1)
- P2RY2 (purinergic receptor P2Y2)
- SLC2A6 (solute carrier family 2 member 6)
- SPAG7 (sperm associated antigen 7)
- TEAD3 (TEA domain transcription factor 3)
- TIMCC (TIM double twin CX3C motif chaperone)
- TSKU (tsukushi, small leucine rich proteoglycan)
- ZNF10 (zinc finger protein 10)
- ZNF148 (zinc finger protein 148)
- ZNF232 (zinc finger protein 232)
- ZNF862 (zinc finger protein 862)

Down-regulated or lower (16):
- MLLT11 (MLLT11 transcription factor 7 cofactor)
- SMNDC1 (survival motor neuron domain containing 1)
- CCHCR1 (coiled-coil alpha-helical rod protein 1)
- BUB1 (BUB1 mitotic checkpoint serine/threonine kinase)
- CDKN2D (cyclin dependent kinase inhibitor 2D)
- TMCO1 (transmembrane and coiled-coil domains 1)
- AKT1 (AKT serine/threonine kinase 1)
- BCAT1 (branched chain amino acid transaminase 1)
- ELK4 (ETS transcription factor ELK4)
- CHD3 (chromodomain helicase DNA binding protein 3)
- DSP (desmoplakin)
- ARAP2 (ArfGAP with RhoGAP domain, ankyrin repeat and PH domain 2)
- OXCT1 (3-oxoacid CoA-transferase 1)
- DNAH3 (dynein axonemal heavy chain 3)
- PLS1 (plastin 1)
- ADAM28 (ADAM metallopeptidase domain 28)

Gene set: CPC007 VCAP 6H-ncgc00183696-01-10.0
